# CRCGN010_HEPG2_24H:M24

Organism: Homo sapiens
Source: Harmonizome dataset Carcinogenome Chemical Perturbation Carcinogenicity Signatures
Set type: small molecule perturbation
Association: gene-small molecule perturbation associations by differential expression of gene following small molecule perturbation
Measurement: gene expression by L1000 assay

iodoform 1.25 um perturbation at 24 h in HEPG2 (Carcinogenome)

Increased expression (28):
AMDHD2, TREM1, CHN1, NR1H2, ABCC5, GSTZ1, ZNF589, SFTPB, CCNF, GNAI1, IKBKE, DYNLT3, CXCL2, RXYLT1, MAST2, PLSCR3, CYCS, MOK, MNMIP1, LSR, MAP7, GPER1, ANO1, TRIM2, MELK,
COL3A1, ADGRE5, CHMP6

Decreased expression (26):
TARBP1, PPP2R3C, HACD3, TSEN2, CCNB2, THAP11, CPSF4, PKIG, ZMIZ1, ARID5B, OXA1L, TLCD3A, DNAJB6, FIS1, CCNB1, FAIM, USP6NL, KDM3A, CDC25B, RNF167, ICAM3, HSD17B11, DDIT4, HSPB1, TRIB3,
MAP4K4
